Organism: Homo sapiens
Source: CM4AI KOLF21J CRISPRi Gene Perturbation Atlas, Harmonizome

Up-regulated genes (253):
TLR4, PLEK2, LONRF2, PLA1A, NT5C1A, NPPC, RBM10, GSC, OR2A7, C9orf57, PATJ, TAF12, ABHD15, H2BW2, COL12A1, C10orf105, CFHR2, AKR7A3, ART4, ENTREP1, GTF3C3, FAM216B, RND2, CTXND1, SERPINA10,
MCOLN3, OR52A5, AGK, GRIN2C, OR10G3, SNTN, OR10AG1, KCNRG, SLC7A13, ADAMTSL2, VSTM1, METTL22, CLDN14, CER1, OOSP3, ADGRG1, RSPO1, GPR22, ALX4, NUTM2D, SH2D6, CAPZB, ACOT8, NLRC4, HVCN1,
IL21R, PTH1R, DSG3, CIDEA, GLMN, OR6M1, DAO, RUFY4, ALLC, PCDHB14, MUC20, BHLHE40, IFNK, DOLK, CSGALNACT1, DMRTC1B, MYT1, FAM186B, GOLGA8R, SPEGNB, DNAJB13, SEMA3G, HORMAD2, FOXG1, TTLL2,
VSX2, PEX1, MAD2L1BP, PODXL, MUC5B, MINDY4B, CARD19, MGAT4C, PAQR4, BMX, ERVFRD-1, TCEA3, OR6F1, SPMIP1, RSPH4A, CLVS1, F7, ADAM18, GHRH, SPDYE2B, PDC, EZH2, TMEM236, TCL1A, PGA5,
GKAP1, OTX1, ASB17, ENTPD3, SLC14A2, B3GNT8, LY6G6C, LMNTD1, VARS1, SDC3, APOC2, SSUH2, ASMT, CYP2D6, CAPN10, ITGA2, EXOC1L, P2RY6, CALML6, ARR3, PRR20G, IGFL2, PHYHIPL, PRSS55, TCAF2,
UGT1A8, OR13C3, UBA7, TIPE2, NMUR2, RTP3, ADAM7, OR2A1, CNIH3, HAO2, SYNJ2, TNR, RHCE, NREP, SPCS1, GRID2, BANF2, TRAM1L1, IER5L, ELF4, GPR12, MUC6, GTF2H2C, PLIN3, PNMA5,
COX7A1, COX4I2, OASL, MIA, SHBG, GNG8, ERAP1, NOTO, TTLL9, KISS1, IFIT1, SIM1, LILRA6, FAIM2, LRRTM1, ISM2, CCNB3, SIDT1, ANXA13, CTAGE9, NKRF, SPATA6, MRC1, SYNPO2L, IL1RN,
PDCD1, UGT2B4, IL37, PCDHGB7, PIRT, ZCCHC3, CX3CR1, IZUMO1, NYX, LOC124903233, PLCD1, LRP2BP, GJC2, SLA2, DMTN, C1QTNF9, MZB1, MYZAP, AZU1, ARMCX5-GPRASP2, TRIM7, PROZ, ZNF740, ADCK2, TEX54,
SDSL, HTR4, MTFMT, VAX1, SLC17A6, CLEC20A, TOMM20L, EPO, ITGA10, ASB12, BIK, ANKS1A, SLC5A9, PIK3R6, AOC3, POPDC2, OCM2, ZBTB20, AUP1, IYD, MCHR2, IL5RA, RASL10A, TAC3, AIPL1,
ARRDC2, GPR150, TEKTIP1, ITGAD, SERPINA9, FSTL3, DMAP1, MFAP5, FEZF1, UPB1, SPMIP11, CNR1, ARHGAP40, SPATA3, KCNA2, ESAM, PLK5, TMPRSS11E, OLFM2, SPTBN5, CCIN, TEAD2, MR1, LRRC46, WDR97,
SELPLG, USH1G, PPM1F

Silenced gene: ZBTB16
